Gene set: Mapping Allelome Tissue-Specific Allelic GSE75957 37
Species: Mus musculus
Database: Enrichr library RNAseq Automatic GEO Signatures Mouse
Study: GSE75957
Set type: genes differentially expressed between conditions of a GEO RNA-seq study

Up-regulated or higher (250):
Ahr, Spock2, Nr1d2, Zeb1, Tspan13, Cadm1, Ltbp4, Ocln, Rnf213, Pde4d, Cfh, Tnik, Msn, Pcolce2, Fgf1, Tmem176b, Scn3b, Nbeal1, Heg1, Anxa3, Smpdl3a, Enpep, Tspan7, Ano1, Ramp2,
Cyp2f2, Vwf, Ppp1r16b, Smad6, Pmp22, Angpt1, Aqp1, Dpp4, Tnfrsf19, Trim16, Macf1, Gramd2a, Lmo7, Stard13, Mal2, Tmtc1, Nrp1, Tspan12, Ptprb, Ace, Itga8, Sorl1, Inmt, Scnn1g, Egfl7,
Nfkb1, Emp2, Zbtb4, Abca8a, Fam174b, Pde3a, Rapgef4, Lrrk2, Ttll7, Cd36, Gpam, Lyz2, Lyve1, Scd2, Rnase4, Cask, Mgst1, Slc6a14, Syne1, Cybb, Sh3bgrl, Dennd3, Acss1, Mcc, Ephx1,
Etv5, Mapt, Slc34a2, Cav1, Cd24a, Mbnl1, Pitpnc1, Synm, Gsn, Tmt1a, Foxf1, Col4a5, Selenop, Zeb2, Mtrnr2l7, Adh1, Myct1, C1ra, Wls, Scgb1a1, Gucy1a1, Ccdc107, Lratd2, Igfbp7, Rtkn2,
Tspan2, Ahnak, Sulf1, Utrn, Ager, Nfib, Gas6, Snx25, Tmem204, Lbh, Cav2, Selenbp1, Atp8a1, Myh14, Calcrl, Gask1b, Vcam1, Sptbn1, Cd44, Lrp2, Ece1, Thbd, Cemip2, Pkd2, Bcam,
4930523C07Rik, Myzap, Mturn, Itgb2, Csgalnact2, Ptprd, St8sia4, Mecom, Socs2, RP24-560O24.2, Sftpd, Limch1, Ctsh, Hsd11b1, Ptgfrn, Tek, Cyp4b1, Hpgd, Ctsc, Stag2, Rapgef5, Prdx6, Prss23, Gimap6, Ccdc141,
Ndrg2, Arhgap35, Rasgrf2, Gucy1b1, Ptprc, Tm4sf1, Rgs12, Dmd, Fgfr3, Timp2, Fzd4, Scnn1a, Cped1, Adgre5, Clec1a, Sema3c, Cp, Tmem100, Antxr2, Itga9, Ralgapa2, Aff3, Mrc1, Tnxb, Adgrl4,
AU021092, Plxdc2, Plce1, Sort1, Slfn5, Alcam, Marveld1, Rbl2, Prickle2, Fibin, Notch1, Rbms3, Lrp4, Gm21769, Lamp3, Icam1, Akap5, Nebl, Hopx, Ctss, Prkca, Fhl1, Sult1a1, Tef, Tmem176a,
Cavin2, Spon1, Nf1, Zbtb20, Pde5a, Timp3, Sirpa, Ces1d, Ubl3, Gm14391, Mindy2, Sqor, Gstm1, Npr3, Dram1, Aldh2, Myo5c, Nkd1, Cldn5, Kansl1l, Dpysl2, Gsap, Map3k20, Gas7, Ntn4,
Nherf2, Hmcn1, Tspan8, Itpr1, Ncald, Arhgef26, Per3, Adamts10, Syne2, Serping1, Irs1, Zfp945, Rabgap1l, Tbx2, Scd1, Ogn, Cdo1, Sparcl1, Clic5, Prex2, Il4ra, Clec2d, Akt3, Akr1c14, Clec14a

Down-regulated or lower (250):
Lpcat3, Itga5, Slc30a4, Tmem150a, Ywhae, Dysf, Ctr9, Myo18a, Aamp, Ets2, Pitpnb, Pcbp1, Cds1, Ripor1, Mtmr4, Phf13, Rad23b, Bcar1, Plekhg2, Kmt5a, Apobr, Lonrf3, Tpcn1, Sec24c, Gata2,
Zfp568, Tnrc18, Dsp, Tead3, Cd320, Erlin2, Ca4, Rps18, Mta3, Fbxo21, Tinagl1, N4bp2, S100pbp, Procr, Ctsa, Morc4, Gnb1, Vat1, Ube2q2, Cd164, Las1l, Appbp2, Ddb1, Rlim, Rflnb,
Flnb, Eif4g1, Tmem37, Tfeb, Akt1, Tbrg1, Brd3, Ube2h, Abcb1b, Llgl2, Anapc2, Septin8, Klhl13, Hic2, Mapre2, Anp32b, Tardbp, Gm15542, Rrbp1, Lzts2, Cdkn1c, Lgalsl, Afap1l2, Fstl3, Cdh3,
Ddr1, Nid2, Pdlim1, Lgals9, Afg3l1, Hnrnpa2b1, Rbbp7, Slc7a5, Kirrel1, Cited2, Amot, Eif1a, Slc40a1, Slc45a4, Tle3, Jpt2, Ube2o, Bahd1, C2cd2, Cul4b, Afap1, Rapgef1, Cmtm4, Prelid1, Slc16a1,
Maged2, Eif2s2, Dnmt3a, Serpine2, Rbms2, Slc2a1, Fam53c, Mbnl3, Gm2a, Ywhag, Lasp1, Nid1, Gga2, Snx9, Tdrp, Odc1, Zbtb10, Cd63, Ubfd1, Htatsf1, Zfp655, Igf2bp2, Plekha6, Slc7a1, Arhgap10,
Slc38a1, Srp68, Igf2, Unc5b, Gprc5c, Serpinb9b, Micall1, Plekha7, Marcksl1, Mfsd2a, Tfdp1, Sfmbt2, Adgrg1, Slc38a4, Krt8, Grb10, Kazn, Gm10182, Slc13a4, Eps8l2, Mpzl1, Vasp, Mlec, Gapdh, Uaca,
Dsg2, Aprt, Ptpn23, Slc35f5, Arhgef1, mt-Cytb, Dhcr24, Jade1, Igfbp2, Plagl1, Rnd2, Actr2, Uba6, Cul7, Pip5k1a, Fbxl19, Rap2c, Palm, Obsl1, Zbed4, Cyb5r3, Lamc1, Gaa, Peg10, Dnaja1,
Fam120a, Gm12346, Khnyn, Rxra, Poldip3, Krt18, Morf4l2, Fignl2, Kat7, AI661453, Bsg, Ube2z, Rnf44, Zim1, Plbd1, Ash2l, Maged1, Arhgef6, Glmp, Csnk1d, Slc4a2, Peg3, Clip2, Hmgn5, Olr1,
Dlg5, Erdr1x, Pex5, Src, Tfrc, Sin3b, Ndrg1, Nectin2, Phlpp2, Dsc2, Tnfaip2, Grb2, Kank1, Pdcd4, Inf2, Rybp, Plekhh1, Unc119b, Hmgn2, Bbx, Ap2a2, Epn3, Slc39a14, Mest, Maoa,
Otud5, Prdx4, Fscn1, Trpv2, Dynll2, Natd1, Jade3, Exoc3l4, Alpl, Nucleolin, Septin9, Mgat4b, Tmem106a, Esrp1, Brpf3, Zdhhc13, Anxa11, Pparg, Atxn10, Kdm1b, Smtn, Srgap3, Slc16a3, Cald1, Rnf4
